# monorden-5952

Organism: Homo sapiens
Source: Enrichr library Old CMAP
Set type: genes differentially expressed after treatment with a drug or compound
Resource: http://www.broadinstitute.org/cmap/

Up-regulated or higher (100):
- STAG3 (STAG3 cohesin complex component)
- GIT2 (GIT ArfGAP 2)
- PDE4DIP (phosphodiesterase 4D interacting protein)
- SLC1A3 (solute carrier family 1 member 3)
- LOC100129250
- HSPB1 (heat shock protein family B (small) member 1)
- MTUS1 (microtubule associated scaffold protein 1)
- TGM2 (transglutaminase 2)
- ATP6V0E1 (ATPase H+ transporting V0 subunit e1)
- ARMC8 (armadillo repeat containing 8)
- GCNT3 (glucosaminyl (N-acetyl) transferase 3, mucin type)
- MITF (melanocyte inducing transcription factor)
- FBXL5 (F-box and leucine rich repeat protein 5)
- ABCB6 (ATP binding cassette subfamily B member 6 (LAN blood group))
- NF2 (NF2, moesin-ezrin-radixin like (MERLIN) tumor suppressor)
- HSF1 (heat shock transcription factor 1)
- STEEP1 (STING1 ER exit protein 1)
- EFNA3 (ephrin A3)
- TUBA4B (tubulin alpha 4b)
- MTHFD2L (methylenetetrahydrofolate dehydrogenase (NADP+ dependent) 2 like)
- NAP1L2 (nucleosome assembly protein 1 like 2)
- PTCH1 (patched 1)
- ADCK2 (aarF domain containing kinase 2)
- HSPA1A (heat shock protein family A (Hsp70) member 1A)
- RAB36 (RAB36, member RAS oncogene family)
- LRP1 (LDL receptor related protein 1)
- SCAI (suppressor of cancer cell invasion)
- GREM1 (gremlin 1, DAN family BMP antagonist)
- ZBTB39 (zinc finger and BTB domain containing 39)
- OSBPL1A (oxysterol binding protein like 1A)
- SLC48A1 (solute carrier family 48 member 1)
- CHORDC1 (cysteine and histidine rich domain containing 1)
- ARG2 (arginase 2)
- F2R (coagulation factor II thrombin receptor)
- EIF4G3 (eukaryotic translation initiation factor 4 gamma 3)
- HIGD2A (HIG1 hypoxia inducible domain family member 2A)
- DZIP3 (DAZ interacting zinc finger protein 3)
- SCAPER (S-phase cyclin A associated protein in the ER)
- IDUA (alpha-L-iduronidase)
- ANXA2P3 (annexin A2 pseudogene 3)
- VASP (vasodilator stimulated phosphoprotein)
- RFPL2 (ret finger protein like 2)
- ERAP1 (endoplasmic reticulum aminopeptidase 1)
- SERPINH1 (serpin family H member 1)
- P4HA2 (prolyl 4-hydroxylase subunit alpha 2)
- HSPB8 (heat shock protein family B (small) member 8)
- ZNF702P (zinc finger protein 702, pseudogene)
- ZNF446 (zinc finger protein 446)
- AGPAT4 (1-acylglycerol-3-phosphate O-acyltransferase 4)
- CLBA1 (clathrin binding box of aftiphilin containing 1)
- SEC24D (SEC24 homolog D, COPII component)
- HSPH1 (heat shock protein family H (Hsp110) member 1)
- GABARAPL1 (GABA type A receptor associated protein like 1)
- DNAJC24 (DnaJ heat shock protein family (Hsp40) member C24)
- ACSL4 (acyl-CoA synthetase long chain family member 4)
- RANGAP1 (Ran GTPase activating protein 1)
- IL7R (interleukin 7 receptor)
- STYK1 (STY kinase 1)
- C1orf116 (chromosome 1 open reading frame 116)
- FAM120C (family with sequence similarity 120 member C)
- DDX31 (DEAD-box helicase 31)
- KDM8 (lysine demethylase 8 (putative))
- IMPACT (impact RWD domain protein)
- SORBS1 (sorbin and SH3 domain containing 1)
- ING4 (inhibitor of growth family member 4)
- GLI2 (GLI family zinc finger 2)
- FKBP4 (FKBP prolyl isomerase 4)
- LAMC2 (laminin subunit gamma 2)
- MDFIC (MyoD family inhibitor domain containing)
- PFDN4 (prefoldin subunit 4)
- CYP39A1 (cytochrome P450 family 39 subfamily A member 1)
- BBS9 (Bardet-Biedl syndrome 9)
- BID (BH3 interacting domain death agonist)
- PBXIP1 (PBX homeobox interacting protein 1)
- RPL35A (ribosomal protein L35a)
- SENP6 (SUMO specific peptidase 6)
- RGCC (regulator of cell cycle)
- HSPA4L (heat shock protein family A (Hsp70) member 4 like)
- PRIM2 (DNA primase subunit 2)
- TLR2 (toll like receptor 2)
- OXTR (oxytocin receptor)
- ARHGAP26 (Rho GTPase activating protein 26)
- SLC35D2 (solute carrier family 35 member D2)
- SCN9A (sodium voltage-gated channel alpha subunit 9)
- PDZD2 (PDZ domain containing 2)
- B9D1 (B9 domain containing 1)
- NDUFB8 (NADH:ubiquinone oxidoreductase subunit B8)
- SLC23A2 (solute carrier family 23 member 2)
- YY2 (YY2 transcription factor)
- CTC1 (CST telomere replication complex component 1)
- ATP9A (ATPase phospholipid transporting 9A)
- MUM1
- YEATS4 (YEATS domain containing 4)
- RGS10 (regulator of G protein signaling 10)
- HSPA6 (heat shock protein family A (Hsp70) member 6)
- NME5 (NME/NM23 family member 5)
- AFF2 (ALF transcription elongation factor 2)
- ORAI2 (ORAI calcium release-activated calcium modulator 2)
- TMA16 (translation machinery associated 16 homolog)
- RNF39 (ring finger protein 39)

Down-regulated or lower (100):
GPR19, TRIM25, KCNJ12, GNA13, OGDHL, ZNF253, LY6G6C, ADGRB2, SOX12, OBSCN, STARD5, KIFC3, TGFBR1, LMTK1, ABHD17B, ZNF484, P2RY13, CTSK, IL36R, ASH1L, RAB33A, PRDM1, ZNF862, NUDT18, INO80D,
FOXN2, OSMR, DMRT1, CTSE, TM4SF5, RNF208, OSBP2, SERTAD3, HROB, ZNF141, TBXAS1, PRELID3A, SLCO1C1, CHGA, CYP2B7P, ADRA1B, EAF2, CES3, CCNE2, KCNS3, CBL, BEGAIN, MMP17, NRN1, ZNF385D,
GATA4, CDT1, SPTLC3, CDH19, LOC100289563, SRD5A2, ZNF428, HSD17B1, TMEM74B, SSTR4, C1orf21, SMAD5-AS1, E2F1, NEUROD4, SCN10A, POU5F1B, MBL1P, SULT1B1, CFHR2, CFAP69, HAMP, KCNN1, GNG4, CARTPT, PROM1,
GNG7, FLJ11710, OR7E47P, CD101, SEMA6D, PRAMEF11, GTF2A1, MEGF8, IFNA14, HTR1E, ATG10, COBL, PMFBP1, NPIPB15, TNFSF12, WNT10B, NSUN6, GPR85, PCDHGA10, DENND2D, DTL, CHIA, PECAM1, ETV6, CEP295
